CPC006 NCIH2073 6H-cot-10b-44.4
Homo sapiens, Enrichr library LINCS L1000 Chem Pert

Set type: genes differentially expressed after treatment with a drug or compound
Resource: https://clue.io/

Up-regulated or higher (61):
IRS4, PVALB, KCND3, ARHGAP35, NR2E3, CHCHD7, IFNGR1, CCR1, CLDN7, MAPK14, CD47, LMO4, ATP2A3, AGO2, ATRX, ZKSCAN5, HSD17B11, F3, BCKDK, RTN3, PVR, LSM14A, USP22, TAF1D, UBE2C,
LAMB4, PLK1, CD3G, PNOC, KAZN, CYP51A1, TMT1A, PPP1R9A, DTNA, DDB2, AAGAB, MAT2A, AAK1, MAP4K5, SYK, SLC25A4, HAVCR1, RREB1, OPRM1, HEY1, CD4, ATP6V0E1, DDX28, SLC26A1, RENBP,
UBQLN2, NOS3, AP2S1, INHBE, ITGA2B, BCL2, IFT122, CD24, PTK2B, DDIT4, KLK8

Down-regulated or lower (101):
- ANK2 (ankyrin 2)
- NQO2 (N-ribosyldihydronicotinamide:quinone dehydrogenase 2)
- MAPKAPK5 (MAPK activated protein kinase 5)
- PODXL (podocalyxin like)
- MELK (maternal embryonic leucine zipper kinase)
- BCAT2 (branched chain amino acid transaminase 2)
- ZNF821 (zinc finger protein 821)
- CLN5 (CLN5 lysosomal BMP synthase)
- DAXX (death domain associated protein)
- RPA1 (replication protein A1)
- DTX2 (deltex E3 ubiquitin ligase 2)
- PKLR (pyruvate kinase L/R)
- CHIC2 (cysteine rich hydrophobic domain 2)
- GABRR2 (gamma-aminobutyric acid type A receptor subunit rho2)
- CRY2 (cryptochrome circadian regulator 2)
- EML3 (EMAP like 3)
- RGS10 (regulator of G protein signaling 10)
- AP3S2 (adaptor related protein complex 3 subunit sigma 2)
- GDI2 (GDP dissociation inhibitor 2)
- RBKS (ribokinase)
- DNMT1 (DNA methyltransferase 1)
- ZNF862 (zinc finger protein 862)
- PLXNA1 (plexin A1)
- BECN1 (beclin 1)
- MPZL1 (myelin protein zero like 1)
- ASIC2 (acid sensing ion channel subunit 2)
- ATP2C1 (ATPase secretory pathway Ca2+ transporting 1)
- PPP1R14B (protein phosphatase 1 regulatory inhibitor subunit 14B)
- EHMT1 (euchromatic histone lysine methyltransferase 1)
- RPL18 (ribosomal protein L18)
- CD40 (CD40 molecule)
- HESX1 (HESX homeobox 1)
- DCP1A (decapping mRNA 1A)
- HNRNPH2 (heterogeneous nuclear ribonucleoprotein H2)
- HFE (homeostatic iron regulator)
- JPT2 (Jupiter microtubule associated homolog 2)
- SPINK2 (serine peptidase inhibitor Kazal type 2)
- DCPS (decapping enzyme, scavenger)
- FDFT1 (farnesyl-diphosphate farnesyltransferase 1)
- SKIC2 (SKI2 subunit of superkiller complex)
- CRYGC (crystallin gamma C)
- REEP4 (receptor accessory protein 4)
- SSTR3 (somatostatin receptor 3)
- AURKA (aurora kinase A)
- CORO1A (coronin 1A)
- GRM1 (glutamate metabotropic receptor 1)
- BAD (BCL2 associated agonist of cell death)
- AK2 (adenylate kinase 2)
- HBB (hemoglobin subunit beta)
- ASGR1 (asialoglycoprotein receptor 1)
- CHRNG (cholinergic receptor nicotinic gamma subunit)
- ARHGAP33 (Rho GTPase activating protein 33)
- SOX11 (SRY-box transcription factor 11)
- SLC38A6 (solute carrier family 38 member 6)
- CACNA1I (calcium voltage-gated channel subunit alpha1 I)
- ATF5 (activating transcription factor 5)
- IL1R1 (interleukin 1 receptor type 1)
- SIKE1 (suppressor of IKBKE 1)
- BEX4 (brain expressed X-linked 4)
- CD63 (CD63 molecule)
- ZDHHC6 (zDHHC palmitoyltransferase 6)
- NOSIP (nitric oxide synthase interacting protein)
- DDX19A (DEAD-box helicase 19A)
- BNC2 (basonuclin zinc finger protein 2)
- CCL5 (C-C motif chemokine ligand 5)
- SLC38A7 (solute carrier family 38 member 7)
- FUBP1 (far upstream element binding protein 1)
- IGHM (immunoglobulin heavy constant mu)
- LPGAT1 (lysophosphatidylglycerol acyltransferase 1)
- ADAR (adenosine deaminase RNA specific)
- FMO2 (flavin containing dimethylaniline monoxygenase 2)
- ATP6V1D (ATPase H+ transporting V1 subunit D)
- ARHGAP25 (Rho GTPase activating protein 25)
- AMDHD2 (amidohydrolase domain containing 2)
- BSPRY (B-box and SPRY domain containing)
- CCDC40 (coiled-coil domain 40 molecular ruler complex subunit)
- CCDC33 (coiled-coil domain containing 33)
- APBB2 (amyloid beta precursor protein binding family B member 2)
- ZNF83 (zinc finger protein 83)
- DNAH6 (dynein axonemal heavy chain 6)
- HOXB8 (homeobox B8)
- ASB1 (ankyrin repeat and SOCS box containing 1)
- DDR1 (discoidin domain receptor tyrosine kinase 1)
- ERGIC3 (ERGIC and golgi 3)
- AOX1 (aldehyde oxidase 1)
- CAPN9 (calpain 9)
- DNAH9 (dynein axonemal heavy chain 9)
- RREB1 (ras responsive element binding protein 1)
- NPEPL1 (aminopeptidase like 1)
- HSPH1 (heat shock protein family H (Hsp110) member 1)
- DENR (density regulated re-initiation and release factor)
- CENPC (centromere protein C)
- ZNF586 (zinc finger protein 586)
- RAC2 (Rac family small GTPase 2)
- ALDH4A1 (aldehyde dehydrogenase 4 family member A1)
- CYLD (CYLD lysine 63 deubiquitinase)
- ATP5MJ (ATP synthase membrane subunit j)
- B3GALT1 (beta-1,3-galactosyltransferase 1)
- CNOT6 (CCR4-NOT transcription complex subunit 6)
- DICER1 (dicer 1, ribonuclease III)
- CFLAR (CASP8 and FADD like apoptosis regulator)
